Organism: Homo sapiens
Source: Enrichr library LINCS L1000 Chem Pert
Set type: genes differentially expressed after treatment with a drug or compound
Resource: https://clue.io/

Up-regulated or higher (51):
- ADH5 (alcohol dehydrogenase 5 (class III), chi polypeptide)
- ADRA2A (adrenoceptor alpha 2A)
- ALMS1 (ALMS1 centrosome and basal body associated protein)
- ANKRD12 (ankyrin repeat domain 12)
- AP2S1 (adaptor related protein complex 2 subunit sigma 1)
- ARID5B (AT-rich interaction domain 5B)
- ATP5F1D (ATP synthase F1 subunit delta)
- BIRC3 (baculoviral IAP repeat containing 3)
- CAPG (capping actin protein, gelsolin like)
- CAPN10 (calpain 10)
- CASKIN2 (CASK interacting protein 2)
- CBLL1 (Cbl proto-oncogene like 1)
- CD81 (CD81 molecule)
- CDC14B (cell division cycle 14B)
- CLN3 (CLN3 lysosomal/endosomal transmembrane protein, battenin)
- CRB1 (crumbs cell polarity complex component 1)
- CRBN (cereblon)
- ENDOU (endonuclease, poly(U) specific)
- EP300 (EP300 lysine acetyltransferase)
- FBXL12 (F-box and leucine rich repeat protein 12)
- GOLGA2 (golgin A2)
- HACD3 (3-hydroxyacyl-CoA dehydratase 3)
- HIGD1B (HIG1 hypoxia inducible domain family member 1B)
- HNRNPA3 (heterogeneous nuclear ribonucleoprotein A3)
- IGF1R (insulin like growth factor 1 receptor)
- IPO7 (importin 7)
- IQGAP1 (IQ motif containing GTPase activating protein 1)
- MAB21L1 (mab-21 like 1)
- NAP1L1 (nucleosome assembly protein 1 like 1)
- NPHP4 (nephrocystin 4)
- NPR1 (natriuretic peptide receptor 1)
- NSUN7 (NOP2/Sun RNA methyltransferase family member 7)
- NUS1P3 (NUS1 pseudogene 3)
- PDE4DIP (phosphodiesterase 4D interacting protein)
- PGM1 (phosphoglucomutase 1)
- PROS1 (protein S)
- PTPN21 (protein tyrosine phosphatase non-receptor type 21)
- RECK (reversion inducing cysteine rich protein with kazal motifs)
- RRP1B (ribosomal RNA processing 1B)
- SIGLEC8 (sialic acid binding Ig like lectin 8)
- SMNDC1 (survival motor neuron domain containing 1)
- SORBS3 (sorbin and SH3 domain containing 3)
- SPAG7 (sperm associated antigen 7)
- SPICE1 (spindle and centriole associated protein 1)
- TCF12 (transcription factor 12)
- TP53BP1 (tumor protein p53 binding protein 1)
- TRIM13 (tripartite motif containing 13)
- USP14 (ubiquitin specific peptidase 14)
- ZWINT (ZW10 interacting kinetochore protein)
- ZXDB (zinc finger X-linked duplicated B)
- ZXDC (ZXD family zinc finger C)

Down-regulated or lower (26):
- TFDP1 (transcription factor Dp-1)
- CREBL2 (cAMP responsive element binding protein like 2)
- APC2 (APC regulator of Wnt signaling pathway 2)
- EGFR (epidermal growth factor receptor)
- COG7 (component of oligomeric golgi complex 7)
- WASHC3 (WASH complex subunit 3)
- AGXT (alanine--glyoxylate aminotransferase)
- SESN1 (sestrin 1)
- BAX (BCL2 associated X, apoptosis regulator)
- AMZ2 (archaelysin family metallopeptidase 2)
- BRD4 (bromodomain containing 4)
- WASHC4 (WASH complex subunit 4)
- BPESC1 (blepharophimosis, epicanthus inversus and ptosis candidate 1)
- FOXO4 (forkhead box O4)
- HELZ (helicase with zinc finger)
- TIAM1 (TIAM Rac1 associated GEF 1)
- DSG2 (desmoglein 2)
- CAPZB (capping actin protein of muscle Z-line subunit beta)
- ICAM3 (intercellular adhesion molecule 3)
- IL1B (interleukin 1 beta)
- CD7 (CD7 molecule)
- ESRRA (estrogen related receptor alpha)
- ALPK3 (alpha kinase 3)
- CBX8 (chromobox 8)
- CREBZF (CREB/ATF bZIP transcription factor)
- ARMH3 (armadillo like helical domain containing 3)

Set: CPC014 MCF7 6H-s1118-10.0
